Set: Neostigmine Bromide-11 mg/kg in Water-Rat-Liver-0.25d
Species: Rattus norvegicus
Database: Enrichr library DrugMatrix
Set type: genes differentially expressed in rat or human cells and tissues after a compound
Resource: https://ntp.niehs.nih.gov/drugmatrix/

Up-regulated or higher (335):
Aadac, Abcb11, Abcb6, Abcc2, Abhd2, Acaa2, Acadm, Acly, Acsl4, Acy1, Adora3, Afg3l2, Agpat2, Ahcy, Akr1c14, Akr1d1, Akr7a3, Akt1, Aldh3a2, Ankrd13c, Anpep, Aox1, Apoa2, Apoa5, Apoc1,
Apoo, Arap1, Arf4, Arl8b, Tat, Atp1b1, Atp5mc2, Atp5mc3, Atp5mf, Avpr1a, Babam2, Bag3, Bcap31, Bex3, Bola1, Btbd1, Btf3, C1qa, C1qbp, C1qc, C4bpb, Ca3, Calm2, Camk1, Cand1,
Cbs, Cd14, Cdc50a, Cdv3l1, Cept1, Cert1, CES5, Cfap20, Cfl1, Chchd3, Chmp5, Chst10, Ciao2b, Clk4, Clpx, Cmbl, Copa, Cops4, Cops6, Cox18, Cox5a, Cox7b, Cp, Cpb2, Cpn1,
Crot, Cth, Cxcl9, Cyb5a, Cycs, Cyp1a2, Cyp1b1, Cyp2c22, Cyp2c6, Cyp2e1, Cyp2f4, Cyp3a18, Cyp4f6, Cyp7a1, Dcxr, Decr1, Depp1, Dgat2, Dhtkd1, Dlat, Dnajc15, Dnpep, Dstn, Dusp3, Dync1i2,
Eef2, Ehhadh, Ei24, Eif4a1, Eif5, Eif5b-ps1, Enc1, Enpp3, Ephx1, Faap24, Fabp1, Fabp7, Fads1, Fads2, Fahd2a, Fbxw5, Fetub, Fgf9, Ftcd, Fth1, Furin, G6pc1, Gamt, Gars1, Gc,
Gck, Gckr, Glod5, Glul, Golga7, Gpat4, Gstm1, Gstt3, Hadh, Hadhb, Hao2, Havcr1, Herpud1, Hmga2, Hmgn1, Hnrnpk, Hnrnpm, Hp, Hrg, Hsd17b12, HSD3B, Hsd3b7, Hspa5, Hspe1, Htra1,
Hypk, Iars1, Ibsp, Immt, Inhbe, Insig2, Ip6k1, Irak1, Itih4, Jtb, Kars1, Pnp, Ldhal1, Lrpap1, Ltap1, Lyplal1, Macroh2a1, Mal2, Maob, Mbd3, Mdh2, Mfn2, Mif, Mrps7, Myh9,
Ndfip1, Ndufa3, Ndufa5, Ndufb10, Ndufb5, Nfe2l2, Ninj1, Nipsnap3a, Nlgn2, Nme2, Nnt, Nomo1, Notch2, Npepl1, Nptxr, Nqo1, Nr1h4, Nrep, Nt5e, Nupr1, Oas1k, Ola1, Os9, P4hb, Pabir1,
Pacc1, Pah, Pbld1, Pcbp1, Pcca, Pck1, Pdcd6ip, Pdia5, Pdlim1, Pecr, Pemt, Perp, Pgk1, Phb2, Pitpnb, Pitrm1, Pkdcc, Pld2, Plin3, Plpbp, Pmpca, Pold4, Polg, Polg2, Pon2,
Popdc2, Ppcs, Ppfibp1, Ppp1cb, Ppp1r3c, Prelid1, Prps1, Psma5, Psmb7, Psmd2, Psme1, Ptcd3, Ptpa, Rab11a, Rab5if, Rack1, Rars2, Rbbp7, Rbis, Rbm8a, Rbp1, Rfk, RGD1564906, Rnase4, Rnf128,
Rnf130, Rpl10, Rpl10a, Rpl12, Rpl23, Rps11, Rps15, Rps19, Rps20, Rps6, Rps8, Rpsa, Rsl1d1, Scarb1, Sdcbp, Sdhd, Sec11a, Sec23b, Sec63, Selenop, Sephs2, Serpina3c, Serpind1, Sert1, Sf3b2,
Sfpq, Shfl, Shmt2, Slc38a2, Slc39a8, Smad5, Smim7, Snrpel1, Snw1, Snx3, Snx5, Sorbs1, Spcs3, Srd5a1, Srsf11, Stat3, Stmn1, Stmp1, Sult1a1, Sypl1, Tacr1, Tagln2, Tbce, Tcp1, Tent2,
Tfam, Tgm2, Tgoln2, Tln1, Tm4sf4, Tm9sf2, Tmed10, Tmed2, Tmed9, Tmem14c, Tmem150a, Tmem214, Tor1aip1, Tram1, Trim5, Tsen34, Tsku, Tubb4b, Txn1, Tyrobp, Ubl3, Ugdh, UGT1A6, Uqcrc2, Usp14,
Vdac2, Vdac3, Vkorc1, Vmp1, Vps25, Vps51, Ywhah, Zfp110, Zfp260, Zfp354a

Down-regulated or lower (265):
A2m, Acaa1b, Acadl, Acox2, Acp3, Acsl1, Acta2, Adh4, Adhfe1, Adra2b, Agt, Aif1, Ak3, Alb, Aldh6a1, Amacr, Amfr, Ammecr1l, Anapc11, Ang, Apcs, Apoa1, Apoe, Arg1, As3mt,
Asgr1, Atp5f1a, Atp5f1c, Atp5pb, Atp5po, Atp6v0b, Atp6v1c1, Atp6v1h, Baat, Bach1, Baz1b, Bcas2, Bkgd, C13h1orf115, C18h18orf32, C1s, C3, C4bpa, C9, Cbr4, Ccs, Cd302, Cd63, Cd74, Cdc42,
Cdo1, Ces1c, Cfi, Chdh, Chpt1, Cideb, Clec4f, Comt, Cox7a2l, Cpt1a, Creg1, Crym, Cxcl12, Dhrs1, Dnaja2, Dnajc3, Uox, Ebp, Echs1, Eci3, Eef1b2, Eef1g, Eif2s1, Eif2s2, Enpp2,
Ephx2, Erp29, Etfb, F10, Fah, Farsb, Fbp1, Fbxo9, Fcgrt, Fcna, Fgb, Fh, Fmo1, Fmo3, G0s2, Gbe1, Gch1, Gchfr, Gdf15, Gnmt, Gnpnat1, Grhpr, Grpel1, Gsta2, Gsta3,
Gys2, H1f0, Hacl1, Hibadh, Hsd17b2, Hsd17b6, Hspb3, Iah1, Icam1, Id3, Idi1, Isca2, Isoc2b, Itih3, Itm2c, Ivd, Jade1, Khk, Kynu, Lamp1, Lamp2, Lamtor2, Lcat, Ldha, Lhpp,
Lipc, LOC679725, Lrp1, Luc7l2, Lypla1, Lypla2, Map2k5, Mat1a, Mbl1, Mgst1, Mpc1, Mrpl41, Mrpl9, Mrps35, Msrb1, Mtarc2, Mtch2, Naxe, Ndufb7, Ndufb8, Ndufs2, Ndufs7, Ndufv2, Nfib, Nipsnap1,
Nit1, Nit2, Nlrp6, Orm1, Otc, Papss2, Pdia3, Pdia4, Peli1, Pfdn5, Pgap6, Pigr, Plg, Plpp3, Pc, Pon1, Ppp1ca, Prdx1, Prdx4, Prkd3, Prodh1, Prodh2, Prph, Psma4, Psma6,
Psmb2, Psmb3, Psmb4, Psmd13, Ptgr1, Pth2r, Pts, Pxmp2, Rab29, Rarres2, Rdh16, RGD1309362, RGD1565157, Rida, Rnf10, Rnf19a, Rpl29, Rpl32, Rpl35a, Rpl39, Rpl6, Rps10, Rps17, Rps3a, RT1-Da,
S100b, Sar1b, Sc5d, Sccpdh, Scp2, Sdc2, Sdf2l1, Sdhb, Sds, Selenow, Serp1, Serpina10, Serpina3m, Serping1, Sfr1, Slc10a1, Slc19a2, Slc22a7, Slc25a20, Slc25a30, Slc37a4, Slc66a2, Slco1a1, Slco2b1, Smpdl3a,
Sod1, Sparc, Spp2, Sqor, Stac3, Stard10, Stat2, SULT1C1, Sult1e1, Sult2a1, Tbca, Thada, Timm8a1, Tmbim6, Tmem126a, Tmem205, Tnfrsf1a, Tor1a, Tpsb2, Trappc6a, Trir, Tspan31, Tst, Ttc1, Ttn,
Ube2b, Ube2g1, Ube2r2, Ubl4a, Ubr7, Ugt2b15, Upb1, Uqcc2, Urah, Uxt, Vegfa, Vps29, Vtn, Wbp1l, Zfp36l1
